Nr2f2 (DataSet_11_094)
Mus musculus, KnockTF

Method: differential expression after knockdown or knockout of a transcription factor or cofactor; direction is not given

Most changed genes, in the source's order (500):
Gc, Itih3, Igfbp1, Krtdap, S100a9, Apom, Cdx4, Alb, Clnk, Afp, Serpina5, Ttr, Apof, Itga7, Lyg1, Gje1, Serpina1b, 2610528J11Rik, Macc1, Krt15, S100a8, Agt, Ereg, Krtap9-20, Apoa1,
Angptl3, 4930474H20Rik, Samt4, Serpinb9b, Serpina3a, Tex56, Phf21b, 4930578I06Rik, Mog, Rps6kl1, Pram1, BC048671, Krtap7-1, Ifna11, Ces2a, Dcdc2c, Tmed11, Tg, Camp, Sdr16c6, Gm12888, 1700017G19Rik, Tlr9, Crygn, Tex29,
Ifi204, Wnt3, Ltf, Lce1l, Bsnd, Cyp2d26, Sertad4b, Tnnc2, Khdc1a, Lmod2, Fgg, Onecut3, 4930528D03Rik, Zp3r, Tekt3, 4933429O19Rik, Fabp1, Tm4sf20, Il12a, Sult1d1, Tescl, Fmo2, 4833428L15Rik, Akr1c20, Abca12,
1700054K19Rik, C3, Fam187b, Clec4b1, Spmip5, Ctsm, Lipf, Foxb2, Hoxb13, Galnt14, Pdilt, Serpina3c, Tfap2d, Serpina1c, 1700056E22Rik, 2810433D01Rik, Nlrp4e, Trim72, Csl, Il5ra, Fxyd3, Adam32, 2300002M23Rik, Vit, Fgb,
Ear1, Cylc1, Adra1a, 4930518P08Rik, Lyzl1, Sdr16c5, 2810404M03Rik, Ube2d2b, Krt4, Tinag, Gpr50, Pmaip1, Iqcf1, Hpgds, Hp, 4933440J02Rik, Krt25, Gjd4, Rps16, Stfa2l1, Gdf5, Htr2b, 4930597G03Rik, Orm3, Ahsg,
Rtbdn, Msln, Klk12, Serpina6, Dmkn, Kpna7, Ambp, Smim5, 1700007J10Rik, Defb2, 4930412B13Rik, Prss54, Clrn3, Wfdc18, Or13c7d, Atp10b, Scrg1, Tbx21, Sytl1, Apoa2, Olfm4, 4930557J02Rik, Cdx1, Cyp2d10, Sprr1b,
Klrc3, Plcz1, Btnl2, Gpc5, Glp1r, Tekt5, Astl, Cnn1, Oas1f, Avpr1a, Pnliprp1, Apoc4, Cpn1, Klhl41, Olfm2, Akr1c12, Hrh4, Tpbpb, Tmem63c, Pcdhb11, Nek11, 1700003P14Rik, Irs3, Defb3, Gm10033,
Hsfy2, Acta1, Gpr179, Trim42, D7Ertd443e, Fgl1, Triml1, Fam47c, Sack1f, Slc2a6, Fshb, 1110015O18Rik, 2010109A12Rik, Chad, Gsdmc2, A930007I19Rik, 2310043L19Rik, Corin, Serpinb7, Krtap6-7, Spam1, Vwc2l, Stfa3, Il31ra, Gm4871,
Ftmt, Lax1, Vtcn1, Or51e1, Keg1, Serpina9, H2-Ob, 1700003G18Rik, Aadac, Hal, Hrh2, Mixl1, Vnn3, 1810006J02Rik, 4932702P03Rik, Pcdhb18, 4930447N08Rik, Lgi4, Tcl1b4, Crisp3, 4930431F12Rik, Gm614, Vmn2r88, Hes2, Gzmk,
Clec2g, Ctsr, Stap1, Aym1, Syt16, Irx4, Mos, Fga, Mx2, Il2, Ccdc54, Ctrb1, Slc24a2, Adcy7, Tas2r119, Mroh9, Myot, Fam187a, Cfap144, Spata4, Dph1, Actc1, Cyp2c37, Calm4, Barx2,
Krtap19-3, Arhgap10, Tyms-ps, Gpr15lg, Celsr3, F12, Oog4, Itgbl1, Meox1, Mybpc2, Cct8l1, Xirp1, BB031773, Lce1b, Spink5, 4930483K19Rik, Tmem247, Ccr7, Myl1, Slc7a2, Lrit2, Il27ra, Smoc2, Bpifb9b, Krtap4-16,
Capza1b, Ssc5d, Slc23a1, Nlrp12, Arhgef38, Wnt2, Klrc2, Jph2, Wdr27, Clec5a, 4930471M09Rik, Ms4a4d, Cd209e, Mcpt4, Tll2, Or8b12i, Vsig4, Krt13, Vmn1r15, 1700047M11Rik, Fstl5, Zdhhc25, Slamf7, Krtap5-4, Crygs,
E330012B07Rik, Sln, Serpina1f, Best2, 9330111N05Rik, Il1rapl1, Or13c7c, Akr1c18, Gm11149, Cd5l, Nipsnap3a, Tnnt2, Atp1b4, Trim54, 4930593A02Rik, 4930412C18Rik, Bpifb3, F2rl1, Ascl1, 1700029F12Rik, Gm15941, Cd3e, 1700020A23Rik, Prss39, Tnni2,
Lyve1, Gm11696, Klhl1, Rfpl4, Bst1, Pgcka1, 1700001D01Rik, Or10d5j, Degs1l, Calb2, Gdnf, Retn, Acsbg2, Myh3, 4930564D02Rik, Slc22a19, 4930432J09Rik, Ccdc146, Tnnt3, Igsf6, Plg, Tmco5a, Sval2, Apol7a, Phgr1,
Tnfrsf17, Rab20, Slc45a2, Serpina3k, Defb5, Tfec, Galnt5, Acsm1, Prss42, Brd10, 9530036O11Rik, 5730412P04Rik, Tll1, Sfn, Mrgprh, Ifng, A230009B12Rik, Gpr25, Tnnc1, Krt14, Tgm4, Trim67, Tmem82, Acnat2, Gas2l2,
Csrp3, 4933416E03Rik, Rgs13, Mrgprg, Gja3, Ugt2b34, Dgki, Timd4, Pkd2l1, Rnf222, 5730420D15Rik, Tnmd, Qrfpr, Uts2r, Spaca7b, Pah, Zfp616, Traf3ip3, Slc13a1, Lox, Cd3g, Kcnk13, Myl4, Pi16, 4933424G06Rik,
Cldn8, Cdh19, Fundc2b, Omg, Sult3a1, Itih2, Fbxl8, Rdh7, Leap2, Vstm2a, Fndc8, Lipk, Fpr-rs3, Cdk5r2, Vmn1r14, B3gat2, Rasl10a, Aldob, Kif14, Spmap2, Ccl3, Krtap8-1, Fbxw14, Tmc2, Serpind1,
Stx19, Dhrs7c, Prob1, 1700095A21Rik, Opn1mw, Phox2b, Zic4, Gm16982, St6galnac1, Gabrr2, Tmem71, Elf5, Tecrl, Has1, Ceacam9, Defb1, Klk5, Mpped1, Tcstv3, Krtap22-2, Sycn, Spaca7, Hmgb4, 4932441J04Rik, Cox8b,
Mmp8, Gm11992, Negr1, Pdzd9, Ush1c, Adam7, Defb9, Myog, Eno4, Glra2, 4930555B11Rik, Tmt1b, Zfp735, C8a, Klhl30, Selp, Gria1, Cryaa, Cdhr5, Iqcg, E130018N17Rik, Tdpoz1, Lrrc38, Slc6a4, Pde6b,
Msantd1, 1700120E14Rik, Sfrp2, Rasgef1c, Pde11a, Gm13483, Crym, Gys2, Osgin1, Slc15a5, Nefl, 4921524L21Rik, Cd2, Cyp2j5, Mocos, Vmn1r46, Il1f10, Bdnf, Cpne9, Ngf, Retnla, Tsix, Or13c7, Tceal7, Bhlhe23
